Organism: Homo sapiens
Source: Enrichr library Proteomics Drug Atlas 2023
Set type: proteins whose abundance changes after treatment with a compound
Resource: https://www.nature.com/articles/s41587-022-01539-0

Up-regulated or higher (148):
- ACAD10 (acyl-CoA dehydrogenase family member 10)
- ACTBL2 (actin beta like 2)
- ADAM22 (ADAM metallopeptidase domain 22)
- AGFG2 (ArfGAP with FG repeats 2)
- ALG13 (ALG13 UDP-N-acetylglucosaminyltransferase subunit)
- ALS2CL (ALS2 C-terminal like)
- ANP32A (acidic nuclear phosphoprotein 32 family member A)
- ARHGAP22 (Rho GTPase activating protein 22)
- ASTE1 (asteroid structure-specific endonuclease 1)
- AURKAIP1 (aurora kinase A interacting protein 1)
- AZGP1 (alpha-2-glycoprotein 1, zinc-binding)
- BRF2 (BRF2 general transcription factor IIIB subunit)
- CALU (calumenin)
- CCDC9 (coiled-coil domain containing 9)
- CD40 (CD40 molecule)
- CDA (cytidine deaminase)
- CDC34 (cell division cycle 34, ubiquitin conjugating enzyme)
- CELSR3 (cadherin EGF LAG seven-pass G-type receptor 3)
- CLK2 (CDC like kinase 2)
- CRBN (cereblon)
- CRTC3 (CREB regulated transcription coactivator 3)
- CUTA (cutA divalent cation tolerance homolog)
- CYTH2 (cytohesin 2)
- DCLRE1A (DNA cross-link repair 1A)
- DNPH1 (2'-deoxynucleoside 5'-phosphate N-hydrolase 1)
- DR1 (down-regulator of transcription 1)
- EFCAB7 (EF-hand calcium binding domain 7)
- ELK3 (ETS transcription factor ELK3)
- EMC10 (ER membrane protein complex subunit 10)
- ENO1 (enolase 1)
- ENTPD2 (ectonucleoside triphosphate diphosphohydrolase 2)
- F8 (coagulation factor VIII)
- F8A1 (coagulation factor VIII associated 1)
- FBXL16 (F-box and leucine rich repeat protein 16)
- FKBP1A (FKBP prolyl isomerase 1A)
- FLCN (folliculin)
- FLII (FLII actin remodeling protein)
- FLNA (filamin A)
- FUBP1 (far upstream element binding protein 1)
- GLRX (glutaredoxin)
- GMDS (GDP-mannose 4,6-dehydratase)
- GSE1 (Gse1 coiled-coil protein)
- H3-3A (H3.3 histone A)
- HBB (hemoglobin subunit beta)
- HDAC11 (histone deacetylase 11)
- HECA (HECA ribonucleoprotein granule regulator)
- HEMK2 (HemK methyltransferase 2, ETF1 glutamine and histone H4 lysine)
- HIVEP1 (HIVEP zinc finger 1)
- HMGN4 (high mobility group nucleosomal binding domain 4)
- HSD11B2 (hydroxysteroid 11-beta dehydrogenase 2)
- IGFN1 (immunoglobulin like and fibronectin type III domain containing 1)
- INPP5J (inositol polyphosphate-5-phosphatase J)
- INSR (insulin receptor)
- IP6K2 (inositol hexakisphosphate kinase 2)
- IQCB1 (IQ motif containing B1)
- ISYNA1 (inositol-3-phosphate synthase 1)
- KBTBD11 (kelch repeat and BTB domain containing 11)
- KDM6B (lysine demethylase 6B)
- KLHL23 (kelch like family member 23)
- KPTN (kaptin, actin binding protein)
- LAMP2 (lysosome associated membrane protein 2)
- LASP1 (LIM and SH3 protein 1)
- LENG9 (leukocyte receptor cluster member 9)
- LRP5 (LDL receptor related protein 5)
- LSM3 (LSM3 homolog, U6 small nuclear RNA and mRNA degradation associated)
- MAX (MYC associated transcriptional regulator X)
- METAP1D (methionyl aminopeptidase type 1D, mitochondrial)
- MT1F (metallothionein 1F)
- MT2A (metallothionein 2A)
- MTERF1 (mitochondrial transcription termination factor 1)
- MYBL1 (MYB proto-oncogene like 1)
- NAP1L1 (nucleosome assembly protein 1 like 1)
- NBEAL1 (neurobeachin like 1)
- NCKAP1L (NCK associated protein 1 like)
- NCOA1 (nuclear receptor coactivator 1)
- NEK4 (NIMA related kinase 4)
- NEMP1 (nuclear envelope integral membrane protein 1)
- NFKBIA (NFKB inhibitor alpha)
- NOL3 (nucleolar protein 3)
- NPHP1 (nephrocystin 1)
- NUDT16 (nudix hydrolase 16)
- ONECUT3 (one cut homeobox 3)
- OSTM1 (osteoclastogenesis associated transmembrane protein 1)
- OVCA2 (OVCA2 serine hydrolase domain containing)
- PARPBP (PARP1 binding protein)
- PCNP (PEST proteolytic signal containing nuclear protein)
- PDCD2L (programmed cell death 2 like)
- PFKFB1 (6-phosphofructo-2-kinase/fructose-2,6-biphosphatase 1)
- PIP5K1A (phosphatidylinositol-4-phosphate 5-kinase type 1 alpha)
- PLA2G12A (phospholipase A2 group XIIA)
- PLEKHG4 (pleckstrin homology and RhoGEF domain containing G4)
- PLEKHG6 (pleckstrin homology and RhoGEF domain containing G6)
- PLXNB1 (plexin B1)
- POLH (DNA polymerase eta)
- POLR2I (RNA polymerase II subunit I)
- PSAP (prosaposin)
- PSMB9 (proteasome 20S subunit beta 9)
- PTPMT1 (protein tyrosine phosphatase mitochondrial 1)
- R3HCC1L (R3H domain and coiled-coil containing 1 like)
- REV3L (REV3 like, DNA directed polymerase zeta catalytic subunit)
- RNF170 (ring finger protein 170)
- RNF181 (ring finger protein 181)
- RNF187 (ring finger protein 187)
- RNF6 (ring finger protein 6)
- RPS12 (ribosomal protein S12)
- RPS26 (ribosomal protein S26)
- RTEL1 (regulator of telomere elongation helicase 1)
- SBSN (suprabasin)
- SELENOF (selenoprotein F)
- SEMA4D (semaphorin 4D)
- SET (SET nuclear proto-oncogene)
- SGCB (sarcoglycan beta)
- SRSF9 (serine and arginine rich splicing factor 9)
- SS18L1 (SS18L1 subunit of BAF chromatin remodeling complex)
- STYX (serine/threonine/tyrosine interacting protein)
- SUGCT (succinyl-CoA:glutarate-CoA transferase)
- SYPL1 (synaptophysin like 1)
- TBC1D2B (TBC1 domain family member 2B)
- TBX3 (T-box transcription factor 3)
- TCHP (trichoplein keratin filament binding)
- TDRD6 (tudor domain containing 6)
- TECPR1 (tectonin beta-propeller repeat containing 1)
- TIMM10B (translocase of inner mitochondrial membrane 10B)
- TIMM13 (translocase of inner mitochondrial membrane 13)
- TMEM184C (transmembrane protein 184C)
- TNFRSF12A (TNF receptor superfamily member 12A)
- TPP1 (tripeptidyl peptidase 1)
- TRAF6 (TNF receptor associated factor 6)
- TRIB3 (tribbles pseudokinase 3)
- TRIM15 (tripartite motif containing 15)
- TSC22D1 (TSC22 domain family member 1)
- TSEN54 (tRNA splicing endonuclease subunit 54)
- TSSC4 (tumor suppressing subtransferable candidate 4)
- TTLL4 (tubulin tyrosine ligase like 4)
- TTN (titin)
- UBE2G1 (ubiquitin conjugating enzyme E2 G1)
- UNC13D (unc-13 homolog D)
- USP31 (ubiquitin specific peptidase 31)
- USP37 (ubiquitin specific peptidase 37)
- VGLL4 (vestigial like family member 4)
- WASHC3 (WASH complex subunit 3)
- WNT10B (Wnt family member 10B)
- XIRP1 (xin actin binding repeat containing 1)
- YDJC (YdjC chitooligosaccharide deacetylase homolog)
- ZBED5 (zinc finger BED-type containing 5)
- ZNF317 (zinc finger protein 317)
- ZNF639 (zinc finger protein 639)
- ZSCAN25 (zinc finger and SCAN domain containing 25)

Down-regulated or lower (148):
ACE, ACTN3, ADCY9, ALDH1A1, ALG12, ALKBH5, AMPD1, ARHGAP44, ARID5B, ARL15, ASH1L, ATP2C2, ATP8B1, ATXN7L3, AXIN2, BAZ2B, BDH2, BET1L, BMPR1A, CACNA2D2, CBARP, CCDC167, CCDC73, CCNDBP1, CCNF,
CERK, CES3, CHST15, CKM, CLASP2, CLTA, CMC1, CMIP, CNTNAP1, CNTRL, COL14A1, COPRS, COX16, CPEB3, CPN1, CRIM1, CYP4F22, DBNL, DENND2D, DERPC, DNAJC30, DPY19L2, E2F7, EIF5A2, EXT1,
FAM110C, FAM20C, FAM241B, FARP1, FOXO1, FRY, GPRASP2, HBA1, HDDC3, HGFAC, HM13, HSCB, HSPA1L, HSPA8, IGFBP5, IKZF5, ISL2, ITPRIPL1, KCTD18, KDELR1, KIAA0930, LANCL3, LEO1, LGALSL, LRRC49,
LRRCC1, LYRM2, LYST, MAN1A2, MAP3K21, MARK4, MCL1, MFF, MIF4GD, MIMS2, MIPOL1, MON1A, NCBP2AS2, NDFIP1, NUCB2, PAK5, PHLDB3, PIK3CD, PLD1, PPARD, PPM1H, PPP2R3C, PRG4, PRKAA2, PSEN1,
PTBP1, PUM1, QTGAL, R3HDM4, RAB5IF, RBKS, RNF113A, RNF5, RPGR, RWDD3, RXRA, SCYL3, SDCCAG8, SH2B2, SHPRH, SLC25A44, SMIM19, SNX25, SORBS1, SPCS1, SPHK2, SRSF6, SVIP, SYN1, SYTL2,
TADA2A, TBC1D31, TIMM29, TMEM51, TMEM87B, TMPO, TRAPPC2, TRAPPC9, TRIM41, TTC21B, UHMK1, VAMP4, WDR25, ZFHX2, ZFP37, ZFP62, ZNF354B, ZNF362, ZNF524, ZNF587, ZNF623, ZNF787, ZNF865

Set: Sapropterin
